# CPC002 HCC515 24H-thm-i-94-10.0

Organism: Homo sapiens
Source: Enrichr library LINCS L1000 Chem Pert
Set type: genes differentially expressed after treatment with a drug or compound
Resource: https://clue.io/

Up-regulated or higher (175):
ATP6V0A2 C9ORF38 GNG12 ACKR4 MXI1 RAB3GAP2 LOC100170939 ADARB1 ANKRA2 APOE EMG1 PPP1R3D COL1A1 BAIAP3 BCL6 HSPH1 P2RX5 ZNF862 ERBB3 HLA-DRA ACAT2 NPR2 BHMT2 BMP15 GOLGA1
BAP1 ARSD FAM174C NPM1 CEP72 NR2F6 CDKN2D FNDC3B TLL2 METTL4 DPT IPO13 CLASP2 CFH FBXL14 AKR1C2 ENDOU PLPBP GSTM1 IL6ST AMT MAP3K4 CA5BP1 COPZ2 GUCY1B2
COL6A3 ARID1A DHRS12 PACSIN3 NOTCH1 PPIG GADD45A BFSP2 FBXO24 GNAI2 PIN1P1 RMC1 PPP3R1 VCAM1 APBB2 TJP1 COPS7B AIMP1 DKK3 AMZ2 GALR2 DNMT3L EPS8L1 BCL7B ITGB3
LSM14A TRIM2 CACNA1D GHR HSPA1L FBXO42 FAM53C NPAS2 MEIS3P1 HTR5A PGM1 MAP2K2 CCNA2 EPHA3 BABAM2 DST TAF7L CRH GABRA6 PNKP IGFBP1 SLCO5A1 NCR3 CADM4 XK
ASPH LST1 FAM182B C1QA ZNF83 ZNF821 MTMR7 RNH1 HHLA1 ZNF586 DSTNP2 CCT6A ANKMY1 CDC14A CCND2 CYP11B1 HMGXB4 CAPG RAB11FIP2 GSC2 IFT122 NPY CCNA1 GSK3A ATN1
CDKN2A ARHGAP28 C2CD3 ELK1 PROS1 CA12 HAB1 NBR1 KLHL35 COL18A1 CXCL5 FSHB ARL4C CASQ2 MELK NSG2 APMAP DCAF11 ETV2 ALAS1 LMO4 ADA ATXN2L ARHGDIA GUCY1B1
PNP ALDH7A1 ITGB4 GTF2E2 ZNF816 STUM SDHAF3 CD44 GPR37 FRS2 TMEM230 CYP2E1 RPAP1 NFKB2 CHERP ARFGEF1 MARS1 ACOX1 IL16 RIPOR1 CXCL3 IGHM ELP4 EI24 TEDC2

Down-regulated or lower (222):
AASDHPPT, ACTR5, ADAM28, ADAM5, ADAMTS7, ADAMTS9, ADCY1, ADGRE3, ADH5, AKAP13, AKT3, ALOX12, AMD1, AMH, ANK1, ANKRD2, ANKRD27, AP1M2, AP2S1, APAF1, APOBR, APPBP2, ARHGDIB, ARHGEF40, ARID4B,
ARID5B, ARMC8, ARSB, ASB1, ASCL1, ASGR1, ASIC2, ASNS, ATP2A3, ATP2B1, ATP4B, ATP5MJ, ATP6AP2, ATP6V0C, ATP6V1D, ATRAID, ATRX, BAD, BBIP1, BCR, BET1, BICD2, BIN1, BLCAP, BRAP,
BTN3A1, C2CD2, CACNB1, CACNG1, CACNG2, CAD, CALM1, CALML3, CALU, CAMK2G, CAPNS1, CASP10, CCL18, CCL5, CD47, CD84, CDC16, CDC42EP2, CDH18, CDHR1, CDHR5, CDKL5, CDV3, CENPS, CEP76,
CGREF1, CHD7, CHIC2, CHRNA4, CISD1, CLDN9, CLOCK, CNOT7, CNPY2, COA1, COBLL1, COL10A1, COL4A6, COL5A1, CRISP3, CRK, CRYBB1, CTRL, CYB561D2, DAXX, DBN1, DCAKD, DCK, DDOST, DEGS1,
DENR, DNAJC6, DNASE2, DPH5, DSCC1, DUSP4, EED, EHMT1, EIF1, EIF2AK1, EIF4G1, ELAC1, ELMO1, EML3, EPRS1, ERLIN1, ETF1, EYA2, F3, FAM149B1, FAM50A, FBXO11, FERMT2, FGF18, FGFR2,
FLOT1, FMO2, FOLH1, FOXI1, FRAT2, FRZB, FTSJ1, FUBP1, FXYD3, GABRG2, GATA3, GCNT1, GFI1B, GK, GMIP, GORASP2, GPAA1, GPATCH3, GPR137, GPR25, GPX7, GSTA1, GTF2A1, GUCA2B, GUCY1A2,
H2AC6, H2AC8, HAMP, HK2, HLA-DMA, HNRNPC, HROB, IFRD1, IGF2BP2, JMJD6, JPT2, KCNK15, KDELR2, KIF14, KNG1, LDB3, LINC00574, LINC01565, LSR, METRN, MTCL1, MVB12B, MYBL2, NR1H2, OXCT1,
PCLAF, PCM1, PHKB, PIGB, PLXNA1, POLD4, PPP1R13L, PPP1R14B, PRDX6, PRKCI, PSME2, PUF60, RAB21, RFC2, RFX5, RPL18, RPL39L, RPN1, RRN3, SATB1, SGF29, SH3BP5, SHB, SLC19A4P, SLC25A16,
SLC25A46, SMAD3, SMNDC1, SNHG20, SOX11, SPTAN1, STAT5B, TCERG1, TFDP1, TIMM17B, TRAM2, TRMT5, TSSK2, TUBB6, UBE2L6, UBE3C, UTP25, VPS72, XBP1, ZC2HC1C, ZSCAN12, ZSCAN16
